# CRCGN017_MCF10A.TP53.M_24H:M01

Organism: Homo sapiens
Source: Harmonizome dataset Carcinogenome Chemical Perturbation Carcinogenicity Signatures
Set type: small molecule perturbation
Association: gene-small molecule perturbation associations by differential expression of gene following small molecule perturbation
Measurement: gene expression by L1000 assay

benzofuran 102.79 um perturbation at 24 h in MCF10A.TP53.M (Carcinogenome)

Increased expression (26):
- MYLK (myosin light chain kinase)
- SUV39H1 (SUV39H1 histone lysine methyltransferase)
- INTS3 (integrator complex subunit 3)
- WIF1 (Wnt inhibitory factor 1)
- SH3BP5 (SH3 domain binding protein 5)
- ABCF1 (ATP binding cassette subfamily F member 1)
- YTHDF1 (YTH N6-methyladenosine RNA binding protein F1)
- PKIG (cAMP-dependent protein kinase inhibitor gamma)
- ACTG2 (actin gamma 2, smooth muscle)
- PDIA5 (protein disulfide isomerase family A member 5)
- MRPS17 (mitochondrial ribosomal protein S17)
- SSBP2 (single stranded DNA binding protein 2)
- TMOD1 (tropomodulin 1)
- GATAD2A (GATA zinc finger domain containing 2A)
- CHAC1 (ChaC glutathione specific gamma-glutamylcyclotransferase 1)
- USP6NL (USP6 N-terminal like)
- FPGS (folylpolyglutamate synthase)
- PRR7 (proline rich 7, synaptic)
- MUC1 (mucin 1, cell surface associated)
- SLC25A13 (solute carrier family 25 member 13)
- CNN1 (calponin 1)
- FURIN (furin, paired basic amino acid cleaving enzyme)
- ZNF35 (zinc finger protein 35)
- AKT2 (AKT serine/threonine kinase 2)
- TTPAL (alpha tocopherol transfer protein like)
- GALK1 (galactokinase 1)

Decreased expression (17):
- HMG20B (high mobility group 20B)
- TSPAN4 (tetraspanin 4)
- HAT1 (histone acetyltransferase 1)
- CDKN1B (cyclin dependent kinase inhibitor 1B)
- GDF15 (growth differentiation factor 15)
- CRTAP (cartilage associated protein)
- THAP11 (THAP domain containing 11)
- TCTA (T cell leukemia translocation altered)
- IGFBP7 (insulin like growth factor binding protein 7)
- PIK3C2B (phosphatidylinositol-4-phosphate 3-kinase catalytic subunit type 2 beta)
- FBXL4 (F-box and leucine rich repeat protein 4)
- PPP2R3C (protein phosphatase 2 regulatory subunit B''gamma)
- KDM3A (lysine demethylase 3A)
- LYSET (lysosomal enzyme trafficking factor)
- FSTL1 (follistatin like 1)
- XPA (XPA, DNA damage recognition and repair factor)
- MIDEAS (mitotic deacetylase associated SANT domain protein)
